Hek293 Tfam Knockout Study GSE134048 1
Homo sapiens, Enrichr library RNAseq Automatic GEO Signatures Human

Study: GSE134048
Set type: genes differentially expressed between conditions of a GEO RNA-seq study

Up-regulated or higher (250):
AC083899.3, ACE2, ACTR2, ACTR3, ADAMTS17, ADPGK, ADSS2, AEN, AK2, AK4, AL592183.1, ALDH16A1, ALDH1A2, ALKAL1, ANGPT1, ANKRD27, ANTXR1, ARF1, ARHGEF7, ARL6IP5, AUP1, BLM, BSPRY, BTBD1, BUB1,
C1orf35, CA2, CA8, CACHD1, CAMSAP3, CARS2, CAV3, CCDC93, CDC16, CDC42EP3, CEP89, CHAMP1, CHMP2B, CHMP3, CHST10, CIP2A, CKAP2, CKMT1B, COQ8A, CSPG5, CUL4A, DCLK1, DDX1, DMKN, DNAAF3,
DPY19L3, EDN1, EGLN1, EIF5, EN2, EOGT, ERCC3, ERCC5, EXO1, EXOSC5, EXT1, EYA1, EZH2, F2RL1, FBXO28, FOSL2, FOXI3, FOXP1, FSAF1, GBE1, GPLD1, GRTP1, GTF3C2, GUK1, HADHB,
HDAC1, HEY1, HLA-DRB5, HMGB1, HOOK1, IBA57, IFRD2, IMMT, INA, IP6K2, IRF2BP2, IWS1, KCNB2, KIF23, KLF10, KRT8, LBR, LGR5, LIG1, LIN9, LMAN2L, LMBR1, LRRC26, LSR, LYPD1,
MANEAL, MAP7, MC2R, MCF2L, MCM6, MEIS1, MEMO1, MID2, MPHOSPH10, MRPL19, MRPL35, MRPL37, MRPL55, MRPS31, MRPS9, NAXD, NFIA, NFYA, NMNAT2, NOL10, NT5DC2, NUB1, NUDT15, NUFIP1, NUP133,
PAN3, PAPOLG, PDGFRL, PDHB, PDIA6, PDS5B, PHC2, PIAS1, PKDCC, PLD6, PNPT1, POGLUT2, POLR2D, POP4, PPP1R12C, PPP1R37, PPP2R5A, PPP4R2, PPP4R3B, PRMT1, PRPF40A, PRR5-ARHGAP8, PSEN2, QPCT, RAB29,
RAD18, RARB, RASGEF1A, RAVER2, RBBP4, RDH10, RDH14, REEP1, REV1, RFX6, RGMA, RHOU, RNF182, RP11-673C5.1, RP5-862P8.2, RPIA, RPL22L1, RPRM, RRP15, RTKN, RUNX1T1, RYBP, SACM1L, SARS2, SCN9A,
SDE2, SEMA3C, SEPTIN3, SERBP1, SH3GL2, SHQ1, SLAIN1, SLC1A1, SLC4A1AP, SLC6A4, SLC9D1, SLMAP, SMPDL3B, SNAP47, SNRNP40, SOCS2, SP140L, SPART, SPAST, SRSF4, STARD13, STARD7, SUPT20H, SYP, TAF1B,
TANC1, TC2N, TCEANC2, TESC, TFAM, TFAP2A, TFDP1, TFG, TGFA, TGFBRAP1, THADA, TIMCC, TIMM50, TM9SF2, TMEM147, TMEM170B, TNFRSF10D, TNNI3, TPP2, TTC13, TTC27, TTC4, TUBGCP3, U2SURP, UBXN2A,
UHRF1, URI1, USP1, USP39, UTP14C, VAMP8, VILL, WDCP, WDR33, WDR43, WDR48, WNT3A, YWHAH, ZC3H13, ZIC5, ZNF134, ZNF256, ZNF280C, ZNF551, ZNF582, ZNF772, ZNF813, ZSCAN12, ZSCAN5A, ZSCAN9

Down-regulated or lower (250):
ABCD1, ABCD2, ABLIM3, ADAMTS2, AFF2, AGMO, AKR7A2, ANKRD26, APBB2, ARSJ, ASPG, ATL3, ATP10D, ATP11B, AUNIP, B3GALT1, BARX1, BASP1, BCL6, BEX5, BMP2, BORCS5, C16orf86, CAMK2N1, CASP8,
CATSPERZ, CBLN2, CCDC50, CCNO, CD40, CDH12, CENPBD1P, CFAP47, CLCN2, CLDN23, CLMP, COL11A1, CPLANE1, CSAG1, CSAG3, CUL2, CXCL12, CXXC4, CYP7B1, DAB2, DARS2, DCHS2, DMRTA1, DNAJC16, DOK5,
DPPA2, DPYD, DSEL, DTX4, DUSP1, EHBP1L1, EHHADH, EIF4EBP3, ELAVL4, EMILIN3, EML3, EN1, ENHO, ENPEP, EOLA2, EPHA5, FADS1, FAM114A1, FAM131A, FAM43A, FANCF, FBLN2, FBN1, FBXL7, FBXO2,
FBXO44, FER, FITM2, FLRT2, FOLH1, FUT4, GABRA2, GABRB1, GABRB3, GABRG1, GALE, GALNT8, GAMT, GJB7, GLIS1, GNB4, GNG2, GNPDA2, GPR37, GRIA4, GRM8, GSAP, GSTM4, GUF1, HCN1,
ID3, IFT70B, IGFBPL1, IKZF3, IL13RA2, IRS1, JCAD, KAZN, KCNH5, KCNIP4, KCNJ12, KCNN3, KCTD8, KHDRBS2, KLF8, KLHL24, KLHL4, KLHL5, LAMA2, LAMC3, LINGO2, LRRCC1, LSAMP, LUZP2, MAD2L2,
MAGEA12, MAGEA2, MAGEF1, MAGEH1, MAPK14, MDGA1, MEGF10, MID1, MKX, MMP24OS, MTFR1L, MYLK, NAAA, NALCN, NBPF3, NCAM2, NCOA4, NFATC4, NIT1, NMRAL1, NRIP3, NRK, NUDT7, OAS3, OLFM3,
PAQR7, PCDH11X, PCDHGC3, PDGFD, PDLIM2, PDPN, PGCKA1, PGR, PIK3CA, PLAAT1, PLAT, PLIN2, PLP2, PLPP7, POU3F3, POU6F2, PPP1R10, PPP1R2, PRELID2, PRRX2, PTGER3, QRFPR, RAB18, RAB32, RAB3C,
RBM24, RBP7, RELL2, RER1, RHOC, RHOF, RILP, RIOX1, RNF175, RP11-568K15.1, RP11-717K11.2, RP13-726E6.2, RPH3AL, RPL39L, RPP25, RUNX3, S100A11, SALL4, SCG5, SCN2A, SDHB, SELENON, SELENOP, SENP5, SERINC3,
SETBP1, SFRP2, SLC10A4, SLC16A2, SLC25A43, SLC26A2, SLC27A6, SLC2A10, SLITRK4, SMIM3, SSU72, ST8SIA5, SYT16, TBC1D1, TBCCD1, TCL1B, TLX2, TMBIM1, TMCO4, TRIB2, TRIM58, TRIM6, TUBB8B, TWIST1, TYSND1,
UBE2A, UBXN7, USP51, WAC, WDR72, WWTR1, YME1L1, ZFR2, ZHX3, ZMAT3, ZNF248, ZNF257, ZNF33A, ZNF354A, ZNF385D, ZNF462, ZNF486, ZNF595, ZNF625, ZNF737, ZNF804A, ZNF808, ZNF83, ZNF91, ZP3
